Bromisovalum-250 mg/kg in Corn Oil-Rat-Heart-5d
Rattus norvegicus, Enrichr library DrugMatrix

Set type: genes differentially expressed in rat or human cells and tissues after a compound
Resource: https://ntp.niehs.nih.gov/drugmatrix/

Up-regulated or higher (273):
Abcb10, Abcc1, Abcc4, Abi1, Abra, Abtb2, Acsl1, Adamts1, Add3, Adora3, Ahdc1, Ak3, Ankra2, Anp32a, Arhgef12, Atf3, Atp2b1, Baat, Babam1, Bag3, Banf1, Bcr, Bmpr1a, Bmpr2, Brd2,
Btg2, Cacna2d1, Camk2g, Capn15, Casq2, Cavin1, Cblb, Ccdc86, Ccl2, Ccnd2, Ccng1, Ccnt2, Cd47, Cdc42, Cdh13, Cdk19, Cdkn1a, Cebpd, Chd4, Chd7, Chst10, Cipc, Cisd2, Ckm, Clcn1,
Cldnd1, Clic2, Clp1, Clu, Copz1, Cox17, Cpd, Cpne3, Cryab, Csde1, Cul3, Cul5, Cxcl1, Cxxc5, Cyp51, Daam1, Dapk1, Dcn, Ddx24, Ddx6, Depp1, Desi2, Dlgap4, Dmac2, Dnajb9,
Dot1l, Dusp2, Dusp7, Dync1li2, Dyrk2, Ednrb, Egr1, Ehd4, Eif3a, Enc1, Etf1, Faap24, Fads3, Fgl2, Fitm2, Fos, Foxa3, Fth1, Fyttd1, Gadd45a, Galnt2, Gapvd1, Gatad2a, Gda, Gfpt2,
Ghdc, Gldc, Glod5, Glul, Gnao1, Gpatch8, Gpr21, Gsk3b, Hacd2, Hccs, Hectd1, Hip1, Hipk2, HIST1H4B, Hmga2, Hrg, Hspa5, Hspa8, Hspb6, Hspb7, Igfbp3, Inhbe, Ints13, Irf2bpl, Isg20l1,
Itgb1bp2, Jmjd1c, Jun, Junb, Kcnk3, Klf4, Klf6, Klf7, Klf9, Kmt2e, Kmt5a, Lamp2, Ldb3, Lman1, Lmcd1, Lmod2, LOC682217, Lrp6, Maf, Magt1, Map3k12, Med1, Mef2a, Mgat3, Mmp2,
Mpp1, Mrpl16, Mrpl18, Mrpl43, Mrpl45, Mrps5, Msi2, Msl2, Mtdh, Mtmr9, Mxd4, Myadml2, Mylk3, Myo9b, Mypn, Ndel1, Ndufb11, Nf1, Nfib, Nlgn2, Nptxr, Nt5e, Oxr1, P2rx5, P4ha1,
Paics, Palm2akap2, Papola, Pcmtd2, Pcp4l1, Pdk4, Pdlim3, Pdlim5, Pdpk1, Pecr, Pfdn1, Pgap2, Pgap6, Phlda1, Phospho1, Plpp3, Pola2, Popdc2, Ppp3ca, Ppp4r3a, Prkaa2, Psmd4, Pts, Pum1, Pxmp4,
Qki, Rab12, Rab8b, Rabl6, Rai14, Rasa1, Rbm25l1, Rcor1, RGD1561181, Rgs5, Rhoa, Rock2, Rpl6, Rpp14, Rrad, Rtn4, Rxrg, Sars1, Sc5d, Scn4a, Scn7a, Secisbp2l, Sert1, Sertad1, Sertad2,
Sgcb, Slc25a4, Slc4a4, Spop, Srrm2, Stat3, Stt3b, Stx4, Dst, Tacr1, Tcf4, Tmed7, Tmed9, Tmem263, Tnf, Tnfrsf12a, Tob2, Top1, Tor1aip1, Trappc5, Trib1, Trim63, Trio, Trrap, Tsc22d2,
Tsc22d4, Tsn, Ttc28, Tubb4b, Txlnb, Txnip, Ube2g1, Uqcc2, Usp2, Vegfa, Vps51, Wbp1l, Wdfy1, Wdr37, Wipf1, Xirp1, Ybx1, Zbtb7a, Zcchc7, Zdhhc20, Zeb1, Zfp36, Zfp36l1

Down-regulated or lower (327):
Hk1, Mtch2, Stmn1, Rab11a, Slc12a7, Pttg1ip, Cox7b, Dek, Rps8, Smad5, Ldha, Bpnt1, Arl2bp, Mccc1, Myadm, Bola3, Ugp2, Dhrs11, Ibsp, Fundc1, Rpl29, Nudt4, Gask1b, Sptbn1, Mpc1,
Tspan3, Col6a1, Pln, Dstn, Nap1l4, Agl, Nexn, Mrfap1, Id3, Smpd1, Atp5f1d, Guk1, Prdx1, Mrpl28, Cox5a, Nrep, Hopx, Bckdhb, Mrps35, Tspan12, Ndufb5, Bri3, Ube2b, Pde4dip, Rbbp7,
Pitpnb, Kiaa1191, Man1c1, Cidea, Prkar1a, Mrpl17, Fblim1, Sdhb, Ppp1cb, Bzw2, Zfand6, Mdh1, Sod2, Sypl1, Atp5mc2, Rnasek, Tpm4, Ctbp1, Bcap31, Pole4, LOC100910973, Pacc1, Tnfsf12, Samm50, Fam111a,
Gnb1, Chchd3, Cdv3l1, Ndufa10l1, Plpp7, Raly, Hsbp1, Aldh6a1, Ndufs6, Ndufv2, Pcbp1, Lix1l, Nek9, Uqcrc2, Ankrd10, Anapc5, Coq10a, Gypc, Cav1, Acox1, LOC685548, Vegfb, Oxa1l, Gstp1, Ybx3,
Pnp, Selenop, Hadhb, Dab2ip, Mrpl15, Oas1b, Ndufb7, Stard7, Tmem14c, Penk, Retsat, Tpt1, Ap2m1, Prdx2, Cmc1, Dennd2b, Tmem65, Rraga, Dlat, Dpagt1, Kdelr2, Ndufb10, Igfbp5, Uqcrh, Acat1,
Tfrc, Ankrd13c, Rpl10, Cycs, Hmgn3, Mtx2, Atp5mc1, Rack1, Arid2, G0s2, Ndufa5, Nrbp2, Prph, Smim7, Myl3, Pdk1, Slain2, Cltc, Apoo, Mdh2, Psme1, Decr1, Cavin3, C1qbp, Cd74,
Smyd2, Acads, Col6a3, Coq3, Dusp3, Vdac2, Atp1b1, Sdhd, Ltap1, Pla2g5, Anxa5, Nme2, Grpel1, Rpsa, Afg3l2, Rbm39, Vdac3, Tnni3, Eef2, Zfp638, Calm3, Atp5pb, Dnpep, Txn1, Tm9sf2,
Tcea3, Hprt1, Hhatl, Chpt1, Hspe1, Fh, Akt2, Kat2b, Cox7a2l, Araf, Srsf5, Mgp, Rere, Rps20, Ppp2r1b, Dpp7, Micos10, Dnaja2, Slc38a2, Pdcd6, Fhl1, Acadl, Rcan2, Psmb3, Ndufaf8,
Ppfibp1, Rps11, Rnf10, Fmc1, Prps1, Ciapin1, Ndfip1, Sugp2, Spink8, Tbca, Timm10, Slc25a3, Phb2, Sub1, Mavs, Acadvl, Cox8b, Akt1, Ptgr2, Nek7, Sparcl1, Ldhal1, Ccdc47, Akr1a1, Sparc,
Bsg, Dsp, Ppa1, Tmed2, Mrps33, Mrps7, Tagln, Scp2, Atp5f1c, Pkdcc, Ppif, Copa, Immt, Churc1, Pgam1, Cs, Luc7l2, Acadm, Arhgap21, Lamb1, Mfn2, Atp5mf, Calm2, Sec31a, Gpx3,
Fabp4, Arl8b, Dennd5a, Lhfpl6, Gspt1, Maf1, Pdp1, Akr1b1, Rpl23, Habp4, Coa5, Fhl2, Wdr1, Mrpl11, Tmem134, Rps17, Rbis, Ptpn11, Trim35, Nnt, Hadh, Idh3a, Mrpl41, Mrps14, RT1-Da,
Actn2, Lamtor1, Dram2, Hnrnpk, Ndufs2, Lamtor2, Eln, Wdr13, Rnase4, Tnni3k, Ndufa3, Btbd1, Tpm1, Acaa2, Myh9, Pgk1, Ndufb8, Ptp4a3, Smtn, Alas1, Wdr83os, Mrps23, Ccdc141, Ldhb, Ran,
Rhot1, Retreg1, Ywhag, Rps3a, Lrpprc, Kgd4, Sorbs1, Kmt2b, Fkbp1a, Ltbp4, Mmp15, Rps6, Vim, Atp5po, Mlip, Rps15, Sdcbp, Ywhah, Acta1, Pnpla2, Col4a5, Agrn, Selenof, Mybpc3, Cmbl,
Ndufs7, Tmem38a
